# Perturb_12187_OE_linc00520_SRP083129

Organism: Homo sapiens
Source: Harmonizome dataset PerturbAtlas Signatures of Differentially Expressed Genes for Gene Perturbations
Set type: gene perturbation
Association: gene-gene perturbation associations by differential expression of gene A following perturbation of gene B
Measurement: gene expression by RNA-seq

OE perturbation targeting linc00520 in MCF10A(breast epithelial) cell line (Study accession: SRP083129) (PerturbAtlas)

Increased expression (100):
ID3, CNTN1, UBE2T, LRRC8C, TPM3, DHX9, TNFSF13B, CDC20, CACYBP, PLXNA2, IQGAP3, KIF14, ASPM, LAMC2, CLSPN, PEA15, RGS2, CTPS1, CLCA2, STIL, USP1, ELOA, NEK2, CDC7, ORC1,
LAD1, DEPDC1, UAP1, UCHL5, NDC1, CDCA8, KIF2C, NASP, STMN1, EBNA1BP2, SH2D2A, NUF2, HNRNPR, DNTTIP2, ARPC5, FOXE1, MRTO4, ISG20L2, SFN, ZMPSTE24, ICMT, IPO9, DYRK3, GNL2, SLC30A1,
NUDC, PRSS8, SLC25A24, C1orf116, RABGGTB, GNG12, TIMM17A, FIRRM, SLC16A1, BCAR3, ANP32E, HMGN2, RPA2, SRM, SOAT1, VANGL1, AUNIP, CENPL, GPATCH4, DARS2, METTL13, CAMSAP2, DDX20, E2F2, MTOR,
SF3B4, SF3A3, UCK2, CCDC18, NAV1, ATAD3A, CKS1B, SSX2IP, PRRC2C, WDR77, GJA5, CCNA2, BLZF1, MAP3K6, RUMY2, SASS6, MAP7D1, RPE65, GNAI3, TOR3A, TMEM201, ATAD3B, LAMB3, YRDC, ILF2

Decreased expression (100):
ERRFI1 CELSR2 EFNA1 IL6R S100A9 S100A6 MTHFR ITGA10 ETNK2 SORT1 LAPTM5 GLUL GBP2 S100A14 S100A4 MFSD2A H6PD S100A8 PLEKHA6 CYP4X1 TXNIP PAQR6 NHSL3 RASSF5 SYTL1
MR1 ZC3H12A SELENBP1 CCNL2 PBXIP1 AHCYL1 RORC ARHGEF16 PDZK1IP1 PIK3C2B ATP2B4 CYP4B1 IRF6 MIB2 RPL5 SLC44A5 SHC1 RPL11 CFH MTFR1L MUC1 RSRP1 TGFBR3 CREG1 PHC2
ATP1A1 FNBP1L SLC35E2B UQCRH GOLT1A CHI3L1 TUT4 H2BC21 RPS8 CDK18 TACSTD2 RPS27 LEPR MINDY1 KIAA0319L METTL25B LTAP1 PHGDH NBL1 SLC16A4 FBXO44 WDTC1 FBXO2 UBE4B DDAH1
OVGP1 HMGCL BTG2 SHISA4 KDM4A KDM5B DDOST DRAM2 MEF2D CSF1 C1orf21 ACP6 SLC50A1 ENTREP3 NDUFS2 SCNN1D HSPG2 S1PR1 ASAP3 C1orf210 SDHC TMEM125 INAVA SDHB EPB41
